# LJP005 PC3 24H-foretinib-3.33

Organism: Homo sapiens
Source: Enrichr library LINCS L1000 Chem Pert
Set type: genes differentially expressed after treatment with a drug or compound
Resource: https://clue.io/

Up-regulated or higher (49):
ANK3, AQP3, ATP2B1, ATP9A, BCL6, BTG1, CAMK2N1, CCNG2, CD55, CDK14, CITED2, CPA3, CRYAB, DNAJC12, DNM3, DPP4, ERBB3, FEZ1, FLRT3, GAS1, HEY1, ID1, KRT19, LIMCH1, MARCKS,
MSMO1, NAMPT, NDRG1, NET1, NTS, OGT, PERP, PRDX2, PRNP, PTGS2, PTPN13, SCRG1, SEL1L3, SERPINB1, SERPINB2, SERPINE2, SGK1, TACSTD2, TFPI, TNC, TPD52L1, TPP1, TRIM2, TSPAN13

Down-regulated or lower (17):
- STK10 (serine/threonine kinase 10)
- ITGB1BP1 (integrin subunit beta 1 binding protein 1)
- SMS (spermine synthase)
- SAP30 (Sin3A associated protein 30)
- HOXB7 (homeobox B7)
- DIO2 (iodothyronine deiodinase 2)
- PROM1 (prominin 1)
- HOXB2 (homeobox B2)
- CXCR4 (C-X-C motif chemokine receptor 4)
- CCP110 (centriolar coiled-coil protein 110)
- CRELD2 (CRELD disulfide isomerase 2)
- E2F2 (E2F transcription factor 2)
- SORBS2 (sorbin and SH3 domain containing 2)
- IGHD (immunoglobulin heavy constant delta)
- NEK2 (NIMA related kinase 2)
- FGL2 (fibrinogen like 2)
- CCNB2 (cyclin B2)
